Organism: Homo sapiens
Source: Enrichr library Proteomics Drug Atlas 2023
Set type: proteins whose abundance changes after treatment with a compound
Resource: https://www.nature.com/articles/s41587-022-01539-0

Up-regulated or higher (146):
- FGFBP1 (fibroblast growth factor binding protein 1)
- MVK (mevalonate kinase)
- LAPTM4A (lysosomal protein transmembrane 4 alpha)
- BANF1 (barrier to autointegration nuclear assembly factor 1)
- PHETA1 (PH domain containing endocytic trafficking adaptor 1)
- PRXL2A (peroxiredoxin like 2A)
- FASN (fatty acid synthase)
- IGSF8 (immunoglobulin superfamily member 8)
- VWA5A (von Willebrand factor A domain containing 5A)
- PHLPP1 (PH domain and leucine rich repeat protein phosphatase 1)
- HMGCR (3-hydroxy-3-methylglutaryl-CoA reductase)
- ETV6 (ETS variant transcription factor 6)
- TMEM135 (transmembrane protein 135)
- ITM2C (integral membrane protein 2C)
- IDH1 (isocitrate dehydrogenase (NADP(+)) 1)
- PANK3 (pantothenate kinase 3)
- H3-3A (H3.3 histone A)
- TXNDC16 (thioredoxin domain containing 16)
- ZNF518B (zinc finger protein 518B)
- RNF130 (ring finger protein 130)
- HES1 (hes family bHLH transcription factor 1)
- JARID2 (jumonji and AT-rich interaction domain containing 2)
- CEP63 (centrosomal protein 63)
- FDFT1 (farnesyl-diphosphate farnesyltransferase 1)
- TSPAN3 (tetraspanin 3)
- FAM135A (family with sequence similarity 135 member A)
- ITGB8 (integrin subunit beta 8)
- PLPP2 (phospholipid phosphatase 2)
- ACSL3 (acyl-CoA synthetase long chain family member 3)
- CYP1A1 (cytochrome P450 family 1 subfamily A member 1)
- NDFIP2 (Nedd4 family interacting protein 2)
- INPP5J (inositol polyphosphate-5-phosphatase J)
- CCN3 (cellular communication network factor 3)
- HMGCS1 (3-hydroxy-3-methylglutaryl-CoA synthase 1)
- PFKFB1 (6-phosphofructo-2-kinase/fructose-2,6-biphosphatase 1)
- AXIN2 (axin 2)
- ASXL2 (ASXL transcriptional regulator 2)
- NCOA4 (nuclear receptor coactivator 4)
- ARFGEF3 (ARFGEF family member 3)
- PMF1 (polyamine modulated factor 1)
- CCNDBP1 (cyclin D1 binding protein 1)
- GNE (glucosamine (UDP-N-acetyl)-2-epimerase/N-acetylmannosamine kinase)
- ITPRIPL2 (ITPRIP like 2)
- GLRX (glutaredoxin)
- FDPS (farnesyl diphosphate synthase)
- IER3IP1 (immediate early response 3 interacting protein 1)
- CWC15 (CWC15 spliceosome associated protein)
- PEX7 (peroxisomal biogenesis factor 7)
- HNRNPU (heterogeneous nuclear ribonucleoprotein U)
- SARAF (store-operated calcium entry associated regulatory factor)
- ALDOC (aldolase, fructose-bisphosphate C)
- FAU (FAU ubiquitin like and ribosomal protein S30 fusion)
- ACLY (ATP citrate lyase)
- FGFR4 (fibroblast growth factor receptor 4)
- LRP10 (LDL receptor related protein 10)
- MLXIPL (MLX interacting protein like)
- NDFIP1 (Nedd4 family interacting protein 1)
- COMMD8 (COMM domain containing 8)
- ONECUT2 (one cut homeobox 2)
- ACSS2 (acyl-CoA synthetase short chain family member 2)
- MMAB (metabolism of cobalamin associated B)
- KIAA1217 (KIAA1217)
- LPIN1 (lipin 1)
- CA8 (carbonic anhydrase 8 (inactive))
- RNF145 (ring finger protein 145)
- PLEKHA7 (pleckstrin homology domain containing A7)
- SLC26A6 (solute carrier family 26 member 6)
- PDP2 (pyruvate dehydrogenase phosphatase catalytic subunit 2)
- SLC29A2 (solute carrier family 29 member 2)
- FAM222B (family with sequence similarity 222 member B)
- MSMO1 (methylsterol monooxygenase 1)
- HSD17B7 (hydroxysteroid 17-beta dehydrogenase 7)
- IDI1 (isopentenyl-diphosphate delta isomerase 1)
- SQLE (squalene epoxidase)
- TULP4 (TUB like protein 4)
- TMEM59 (transmembrane protein 59)
- TNFRSF21 (TNF receptor superfamily member 21)
- CXXC5 (CXXC finger protein 5)
- SC5D (sterol-C5-desaturase)
- NEU1 (neuraminidase 1)
- APOE (apolipoprotein E)
- POLR2J (RNA polymerase II subunit J)
- ACACA (acetyl-CoA carboxylase alpha)
- JCAD (junctional cadherin 5 associated)
- DUSP6 (dual specificity phosphatase 6)
- MICB (MHC class I polypeptide-related sequence B)
- TLE2 (TLE family member 2, transcriptional corepressor)
- ADIRF (adipogenesis regulatory factor)
- ABHD2 (abhydrolase domain containing 2, acylglycerol lipase)
- NSDHL (NAD(P) dependent 3-beta-hydroxysteroid dehydrogenase NSDHL)
- PFDN6 (prefoldin subunit 6)
- FAR1 (fatty acyl-CoA reductase 1)
- ELOVL6 (ELOVL fatty acid elongase 6)
- RTN4R (reticulon 4 receptor)
- APOB (apolipoprotein B)
- NBPF20 (NBPF member 20)
- GCH1 (GTP cyclohydrolase 1)
- SLC25A1 (solute carrier family 25 member 1)
- NUP62 (nucleoporin 62)
- LDLR (low density lipoprotein receptor)
- MVD (mevalonate diphosphate decarboxylase)
- METTL25 (methyltransferase like 25)
- TNFSF9 (TNF superfamily member 9)
- CYP51A1 (cytochrome P450 family 51 subfamily A member 1)
- FAM124A (family with sequence similarity 124 member A)
- LSS (lanosterol synthase)
- PRF1 (perforin 1)
- LMCD1 (LIM and cysteine rich domains 1)
- MICA (MHC class I polypeptide-related sequence A)
- DHCR7 (7-dehydrocholesterol reductase)
- UGCG (UDP-glucose ceramide glucosyltransferase)
- PCSK9 (proprotein convertase subtilisin/kexin type 9)
- FARP2 (FERM, ARH/RhoGEF and pleckstrin domain protein 2)
- ATP5PD (ATP synthase peripheral stalk subunit d)
- VSNL1 (visinin like 1)
- PFKFB4 (6-phosphofructo-2-kinase/fructose-2,6-biphosphatase 4)
- PTTG1IP (PTTG1 interacting protein)
- FGFR2 (fibroblast growth factor receptor 2)
- SLC16A6 (solute carrier family 16 member 6)
- SCD (stearoyl-CoA desaturase)
- TACSTD2 (tumor associated calcium signal transducer 2)
- SAYSD1 (SAYSVFN motif domain containing 1)
- TRIM2 (tripartite motif containing 2)
- BCLAF3 (BCLAF1 and THRAP3 family member 3)
- RPS26 (ribosomal protein S26)
- ACAT2 (acetyl-CoA acetyltransferase 2)
- FAM20C (FAM20C golgi associated secretory pathway kinase)
- TM7SF2 (transmembrane 7 superfamily member 2)
- PCYT2 (phosphate cytidylyltransferase 2, ethanolamine)
- ZBTB8A (zinc finger and BTB domain containing 8A)
- JOSD1 (Josephin domain containing 1)
- TAX1BP1 (Tax1 binding protein 1)
- FADS1 (fatty acid desaturase 1)
- ERH (ERH mRNA splicing and mitosis factor)
- TMEM200A (transmembrane protein 200A)
- ERG28 (ergosterol biosynthesis 28 homolog)
- NOP16 (NOP16 nucleolar protein)
- NBR1 (NBR1 autophagy cargo receptor)
- SYK (spleen associated tyrosine kinase)
- MCL1 (MCL1 apoptosis regulator, BCL2 family member)
- GEM (GTP binding protein overexpressed in skeletal muscle)
- DNAJB5 (DnaJ heat shock protein family (Hsp40) member B5)
- DHCR24 (24-dehydrocholesterol reductase)
- ACACB (acetyl-CoA carboxylase beta)
- SOX4 (SRY-box transcription factor 4)
- ACSL1 (acyl-CoA synthetase long chain family member 1)

Down-regulated or lower (143):
SLC7A2, FBXO46, MED12L, TRAPPC1, SLC38A1, RAMAC, SLC7A6, HBA1, TTLL4, CBX6, DES, ITGAM, ASAH1, GLMP, SLC67A1, SGTB, PMS2, SYTL2, PPP1R11, USB1, TMUB1, SEMA6B, CFAP58, DEGS1, PNPO,
SLC39A3, SASH1, TTC9C, ATL1, PARP3, DNAJC16, SLC38A2, TTYH3, ELP5, TSPAN4, EPHA2, COX4I1, RPE, CDS1, ZMAT5, SESN2, FAM241B, AXL, MRPL33, SYT17, PIP, RNF166, PREX1, COL17A1, MRPL57,
NHEJ1, CLN5, RAB37, PIP4P2, TRIM29, AFAP1L1, INHBA, SLC7A1, WDR73, PCNX1, KMT2C, EHF, SPTA1, PTS, LYST, CCDC91, NAAA, BRWD3, NME2, TMEM14C, PCLO, NT5C, DSCAML1, ZNF469, ATP5IF1,
CST3, CNIH4, LSM7, HSPB1, NUDT15, TINAGL1, MRPS23, NUP43, MICOS10, CAV2, F13A1, CAV1, IGFBP3, CBX7, PPT1, DNAH2, TUBAL3, PGAM4, FKTN, NF1, CSNK2B, CLASP1, SPEG, NOP10, ZNF296,
FBF1, TNFAIP1, CPA4, CHCHD1, BET1L, SLC44A2, APLP1, BCL2L12, NEDD8, MDH2, CROCC2, PTBP1, WDR90, CTNND2, XBP1, MPDU1, VMA21, CPN1, SHROOM2, KCTD20, GPX1, TMEM231, VCPKMT, NAA50, TTYH2,
DST, DNAH12, SLC7A5, VHL, SLC35C1, UQCRC1, VAMP8, BMP8A, TIMM17B, BCDIN3D, ENO1, HPSE, STC2, MT1E, TGOLN2, DOCK3, DBI, IFITM3

Gene set: GSK126
